Organism: Homo sapiens
Source: Enrichr library L1000 Kinase and GPCR Perturbations
Set type: genes differentially expressed after knockdown, knockout, mutation or overexpression of the named gene
Resource: https://clue.io/

Up-regulated or higher (300):
ABCC5, ACTL7B, ADAM18, ADARB1, ADGRB3, ADM, ADRA1B, AGAP2, AGPAT2, AHI1, ALX3, ALX4, ANGEL1, ANKRD26, ANKRD40CL, APC, ART4, ASB4, ASIC2, ASMTL-AS1, ATAD5, ATF2, AVPR1A, AVPR2, BMPR2,
BRD7, BTN2A3P, C1orf115, C2CD3, C8ORF60, CACNA1G, CAPN5, CASP5, CASS4, CCL8, CDC34, CDH8, CDH9, CEACAM4, CEBPE, CEND1, CES3, CHRNA2, CMKLR1, CNGA3, CRYBA2, CSF2RA, CST5, CTRL, CYP1B1,
DAB1, DCAF17, DCLK2, DGCR6L, DIAPH2-AS1, DLGAP2, DNAJC28, DNAJC4, DPP8, EFNB1, ENTREP1, EPHA5, ESRP1, ETV7, EXO5, F2RL3, FAM135A, FGF20, FIG4, FOXN3-AS2, FSTL4, FZD3, FZD5, GADD45G, GAP43,
GAPDH, GEMIN7, GFM1, GHRH, GIP, GIT2, GNGT1, GOLGA6A, GPR162, GPR45, GRIA1, GRIK2, GRIK5, GRM6, GSDMB, GUCY2C, GYPA, GYPB, H4C13, HAAO, HCG4B, HCG9, HCN2, HCN4, HDC,
HEXA-AS1, HILPDA, HMGN4, HOXB3, HRH2, HRH4, HRK, HYDIN, IBA57, ICAM3, IFNA14, IFNW1, IGSF9B, IL17A, IL17B, IL22RA1, IL25, IRF2BP1, IRGC, IRGQ, KCNA10, KCNAB2, KCND1, KCNG1, KCNK10,
KCNK13, KCTD13, KIF25, KLF17P1, KLHDC8A, KLHL9, KNOP1, KPNA5, KRT19P2, L3MBTL1, LCOR, LINC01565, LMAN1L, LOC1720, LOC441204, LRFN4, LRIG2, LUZP1, MARCHF5, MATN1, MC3R, MFGE8, MFSD12, MGAT3, MGC4859,
MID1IP1, MKRN3, MMP15, MMP25, MMP27, MORC1, MPP2, MRAS, MSI1, MSTN, MUC3A, MUC6, MYCN, MYCNOS, MYH14, MYL10, MYO7A, MYOG, MZF1, NAIP, NDUFAF7, NEURL1, NOX3, NPY2R, NPY6RP,
NR0B2, NUDT7, OBP2A, OR11A1, OR1E1, OR2H2, OR7A10, P2RX2, P2RY6, PAX3, PAX7, PCCA, PCDHA2, PCDHB17P, PCDHB8, PCDHGA3, PCDHGB6, PCLO, PCNX2, PDIA2, PDX1, PHC3, PIBF1, PIEZO2, PIK3R2,
PKD1L1-AS1, PKDREJ, PLA2R1, PLP1, PMS1, POU2F3, PPME1, PPP1R3C, PQBP1, PRO2964, PSORS1C1, PTPRN2, QTGAL, RAB40A, RAB40AL, RAB9BP1, RAD21L1, RAD52, RADX, RAP1GAP2, RAX, RBM17, REL, REPS1, RMDN3,
RNF24, RO60, S100A12, SCN4A, SDC2, SH3GLB1, SIRT7, SLC13A4, SLC18A3, SLC1A7, SLC2A4, SLC35A2, SLC39A9, SLC5A1, SLC5A7, SLC66A3, SLC6A11, SLC9A3, SLCO1A2, SLIT1, SMG7-AS1, SNCA, SOCS3, SOCS7, SPAM1,
SPTB, SSX7, STAMBP, STXBP5L, SUV39H2, SVIL, SYT12, TAB1, TAC3, TACR1, TARBP1, TAS2R14, TAS2R4, TBR1, TBX10, TEC, THBS4, TNFSF9, TOPBP1, TRADD, TRD, TREM1, TRIM15, TRPV5, TSPO2,
UBA6, VENTXP1, VEZT, VSX1, WDFY3, WDR41, WIZ, WNT4, XPNPEP2, XYLB, ZBED4, ZC3H7B, ZFHX2, ZMAT5, ZNF137P, ZNF141, ZNF254, ZNF257, ZNF304, ZNF407, ZNF549, ZNF550, ZNF562, ZNF711, ZNF80

Down-regulated or lower (300):
IMPG2, MAPKAPK5-AS1, METTL2B, HNF1B, PTGDS, DNAJB12, ESYT1, MTRR, TMF1, CCSER2, H2BC14, KRT18, PTPRJ, VIM, NAP1L1, TTLL4, PSMB6, MT2A, FAIM2, NFX1, GPR107, DARS2, MPL, SAR1B, KAT8,
NABP2, TRAV8-3, FAT1, UBE2J1, NCLN, FSHR, KCTD2, STK16, ERI3, MAP3K14, RPSA, CCN2, QRICH1, RFXANK, ZNF771, SHOX, ITGA9, FOXN1, ATP1A1, FOXM1, PUS7, VOPP1, RPS3, ACADVL, ZDHHC3,
NCAPG2, ZNF83, PPRC1, FRS3, DUSP7, ZNF783, WDR6, PHB2, CLUHP3, SIPA1L3, EXT2, ACBD3, RPS24, NR2F6, ESD, DNM1, KCNK2, SMARCB1, CRYBG1, CDKN2A, BUB3, CCDC47, MLF2, NRBF2, CREB5,
ZNF532, KIF22, TULP4, OPA3, TRDN, ADAMTS13, GMPS, SGPL1, TSPAN4, HRC, SGSM3, PAGE4, ZWINT, MORF4L2, RNF38, AGFG2, NPPC, COQ3, ANAPC10, UFSP2, HOXB9, RPL24, HOXC11, GLCE, ETNK1,
SCN5A, RPL30, BCL7C, MEST, ATP2C1, PTMA, RPL9, CRYM, RBM28, KRTAP5-9, ICE2, DDX50, TBCCD1, IL11RA, P3H2, PLEKHO1, CFHR5, PLA2G2E, NRIP2, NRL, ING1, TOP3A, VPS39, CLEC2B, APPBP2,
KRT36, NUP50, BZW1, LPAL2, MYO1C, RPL11, IL3, INO80B, POLDIP2, DKFZP434C153, ITGA3, CMPK1, NAA80, VEGFB, MINAR1, CDKL5, KIF14, EZH2, FKBP4, PCYT1A, PFKFB4, DDB1, RPL14, ARIH2, AVEN,
AASDHPPT, PFN1, TARDBP, RAD54L2, MED8, ASRGL1, TACC1, NPTX2, MRPL4, CT55, MTNR1B, FARP1, RPS27A, RPS6, SLC17A1, FASTK, SEC31B, RECQL, NDE1, MGST3, PCNT, RPL7A, ARHGDIB, UTP14A, CRIPT,
CLINT1, CRYZ, PAX9, CACNA1A, ILK, CIAO3, ZNF91, PPIB, ELAC2, SFMBT1, PSMA1, UTP11, HEBP2, FLJ11710, KRT84, PHF20L1, LGALS13, MSN, CD160, RPS12, TNFSF8, RPL27, SIPA1, MCM2, ASB1,
RPS3A, IRF2, TIMELESS, B3GAT3, SDC1, SEL1L, RPS13, SCGB2A1, CHRNE, SF3A3, PTGDR, TRAIP, CD96, DZIP3, MRE11, RPAP1, DCAF11, DRG2, CFL1, PPARD, MRPL48, ZDHHC4, SERPINF2, XPNPEP3, RORB,
HAS2, NXN, ARL3, SDC4, ADAMTSL4, PRRG2, TSR3, ACE2, LGALS1, TRAF2, WARS2, ADH1A, RBM10, CYP3A43, MSL1, COX4I1, CYP2C19, SERPINH1, TBC1D13, APOO, RPLP1, SPON2, TMEM127, CDCA8, LMO1,
CCN1, CAPZB, CASKIN2, LOC730227, EXOSC7, BLTP2, LRRC8E, UCHL5, APOOL, PUF60, THEM6, LIPG, HOXB2, POLR2L, THUMPD2, HES2, RDH16, E2F1, PKN1, CDK19, PRKCA, PHOX2A, GSTT1, NOP14-AS1, HAND1,
FXYD6, WAPL, SAR1A, PRODH2, TOR1A, WASF2, APPL2, DUSP11, GPT, LIG3, C16orf95, TUBB6, TFAM, KCNH4, NUP85, SLC68A1, CMAS, POLL, POLR3C, PANK2, CRY2, POLR3F, NCBP2, SFRP4, P2RX6

Gene set: CAMK1 knockdown 96h HA1E
